# IGFBP2

Organism: Homo sapiens
Source: Harmonizome dataset CM4AI KOLF21J CRISPRi Gene Perturbation Atlas
Set type: gene perturbation
Association: gene-gene perturbation associations by differential expression of gene A following perturbation of gene B
Measurement: gene expression by RNA-seq

insulin-like growth factor binding protein 2, 36kDa.  (NCBI Entrez Gene Database, 3485)

Increased expression (212):
FABP1, QRFPR, GJB4, KCNJ1, PAX7, SLC15A4, SCNN1G, NEU4, NUGGC, KCNMB1, NRAP, ADGRG4, PGAM4, TRIM14, MAGEA2, MGAM2, NDST4, RAX, PCDHB9, TM4SF5, TM4SF1, GIMAP4, REN, GALR2, SP5,
OR2B11, NMUR1, ABCA4, EVPL, CFAP54, FGF6, CCDC87, SLC37A2, B3GNT8, ARHGEF12, GCKR, LY6G6F, FSCN2, OR2AJ1, CPB2, MEIKIN, CIMIP2A, LBX2, SMCO3, SPINK4, IRF2-DT, STING1, GIPC3, CLDN14, TMIGD1,
C1QTNF9B, GPR37L1, IMPG1, MS4A5, UGT2A1, REX1BD, GMCL2, NOTCH2NLB, C1orf232, C8orf90, SERTM2, GARIN6, ELOA2, CCDC190, BNIP5, PLPP4, PBRM1, ADIG, CPNE6, CD300E, OR2A25, PLVAP, HABP2, CD5, LRRD1,
FAM167A, OR52H1, PRB3, TNFRSF19, CLDN22, EXOC3L1, INSRR, C1QTNF9, SLC45A2, TLR1, SCRT1, ULBP1, ANXA13, NIPSNAP3B, IL19, RFPL1, ARHGAP20, PSG8, LRRC43, VAX2, APOD, DCAF12L2, P2RX7, PLA2G4D, TPSAB1,
ANKRD62, PHGR1, RAB39A, CALML6, TMIGD2, LIMS3, CLDN34, AQP6, VWA7, BCO1, FSHR, AGXT2, PCDHGA3, SAMD5, UTS2R, LRP5, MEFV, NPFFR1, SLC6A17, BPIFB1, FBXO47, ITGB3, NT5C1B, OR9A4, PLGLB2,
CHTF8, KCNA5, CCNI, TGM6, AMPD1, AMDHD1, MMEL1, ESPNL, ANGPTL7, ASCL3, IRX5, CNR2, ISLR2, SYT5, PSD2, LY6G6C, RBP4, SYTL4, NPAS4, OR11G2, LRRC74A, POTEJ, CARNS1, LAMP3, AMER3,
POU3F2, PTCRA, ERVV-1, GRAP2, CLCA4, KLF11, EIF4E3, ADSS2, FBXO4, SAV1, TRPT1, TAF10, IQSEC2, DPF2, CCL5, NDUFAF5, ITM2C, XPOT, SPRYD7, HSPA1A, PRRG1, COX6B1, POLR3A, ZNF709, USP40,
C11orf91, ZNF865, CDA, FOXP4, LRRC69, PPIL3, CMTM6, LAMTOR2, ZNF565, TMLHE, SPTY2D1, PTGIS, MOSMO, TMEM230, BTG4, HYAL2, FBXO43, ARHGEF37, PLSCR1, RBM33, PPT2, DNAJC14, SPDYE1, CFAP52, RPL14,
GPC6, XXYLT1, WRAP53, TMEM9, MZF1, LRPPRC, ST6GAL2, CAVIN4, PAFAH2, GBA2, SIRAL2, MINDY4

Decreased expression (98):
TMEM217 MS4A12 TGM1 TMPRSS12 LCAT FADS6 ALOX15B C1orf162 CD177 TOMM34 C17orf107 ZFP28 SMCO2 RAB41 MS4A15 IDUA F7 ADAMTS5 DPYSL4 ARHGDIB KLLN FAM110D PVRIG EPHB3 CCDC152
IGFBP2 PDK3 LOC124906010 FGR RASL11A TP63 VAV1 CTSO PNLIPRP2 TCAP GPRC6A FAM151A TAFA3 LOC122526780 FAM111B BNC1 POP1 KLHL1 SLC47A2 ISL1 WDR64 CHKA TMPRSS6 KLRF1 ARR3
CAPRIN1 PCIF1 SGIP1 C3 SACM1L LDLRAP1 HMG20B GARIN2 CPSF4 NFKB1 ADRA2C CBLN1 SNAP91 GBE1 RGPD2 MTDH KCNB1 CYB5A RAD51D GTF2H5 LRRC19 POLR2M CCS HMGN2 DCP1A
QRICH1 ZFR2 ISG15 RNF34 RTN4 HEPHL1 RXFP1 GPRIN3 PRKCA ZNF85 ZFP69 SMAD2 ZNF160 FBXO22 DTWD1 HVCN1 PFDN4 TANGO6 C10orf95 OPRD1 SPEN QDPR METTL14
